Organism: Homo sapiens
Source: Enrichr library Sciplex Drug Perturbation Signatures 2025
Set type: genes differentially expressed after treatment with a drug or compound
Resource: https://jaspar.elixir.no/

Up-regulated or higher (500):
ABCC1, ABHD18, ABHD2, ABI1, ABI2, ACO2, ACSL4, ACTR2, ACVR1, ADAMTS3, ADCY7, ADGRB3, ADGRE5, AFDN, AHI1, AMFR, ANGPT1, ANK3, ANKIB1, ANKRD26, ANO6, AP1S2, AP3B1, ARAP3, ARFGEF1,
ARHGAP21, ARHGAP35, ARHGEF12, ARHGEF6, ARID2, ARID4B, ARID5B, ARIH1, ARPC2, ASCC1, ATG7, ATL2, ATP6V0A1, ATP6V0E1, AXL, B4GALT5, BAZ2B, BCAS3, BCLAF1, BLTP1, BMP2K, BMPR2, BRAF, BRIP1, CADM2,
CALN1, CALU, CAP1, CASK, CASS4, CAVIN1, CBL, CC2D1A, CCDC88A, CD164, CD53, CD84, CDC27, CDC42BPA, CDC42BPB, CDCP1, CENPB, CEP152, CEP170, CEP295, CFAP161, CHCHD3, CHD9, CLASP1, CLNS1A,
CMBL, CMIP, COPB2, CORO2A, COX5B, COX6A1, COX6B1, CPEB3, CREB3L1, CREM, CRK, CRTC1, CSNK1D, CTDSPL, CTSB, CUL4A, DAPK1, DCAKD, DDX17, DDX39B, DENND1A, DENND1B, DHRS3, DHX29, DIP2B,
DLG1, DLGAP3, DMXL1, DNAAF9, DNAJC1, DNAJC16, DNPEP, DOP1A, DPY19L3, DYNLL1, ECM1, EDEM3, EFL1, EIF4G3, ELOVL6, ELOVL7, EML2, ENSA, EPHB6, EPHX2, ERBIN, ERC1, ERCC1, ETFDH, EXOC3L2,
EXOC6, EZR, F2RL3, FAM117B, FAM171A1, FAM20B, FAM222B, FASTKD1, FAT1, FBXO11, FBXO28, FER, FGD6, FLNA, FLOT2, FRYL, FSCN1, GABRE, GATA1, GATAD2B, GCC2, GDE1, GFOD1, GIPR, GLG1,
GMPS, GNB1, GOLGA3, GOLPH3, GP6, GPATCH8, GPBP1L1, GPC5, GPCPD1, GPD2, GRAMD4, GRAP2, GRIK1, GRIN2D, GSE1, GULP1, HEATR5A, HEPH, HERC1, HERC2, HERC4, HIP1, HM13, HNRNPC, IBTK,
ICE2, IL18R1, INPP5B, INTS4, IP6K1, ITFG1, ITGA2B, ITGB5, JAK1, KANTR, KAT6B, KATNBL1, KCTD11, KCTD20, KDM2A, KDM5B, KHDRBS1, KIAA0319L, KIF13B, KIF1B, KIFAP3, KIFC3, KLHL20, KLHL5, KMT2E,
KPNA6, KYNU, LARP4B, LATS1, LDLR, LIMA1, LIN54, LMNA, LONRF2, LRBA, LRP12, LRRC4B, LRRC8B, LRRFIP2, LSM14A, LYSMD3, MACC1, MADD, MAN1A1, MAN1A2, MAP2K5, MAP3K14, MAP3K2, MAP3K5, MAPK1,
MAPKAPK2, MARCHF6, MARCHF7, MARK4, MAU2, MBNL2, MBOAT7, MCAM, MECP2, MEF2C, MFGE8, MICAL2, MIER1, MIGA2, MIPOL1, MMP12, MOB1B, MPP2, MSI2, MTHFR, MUSK, MYO19, MYO1D, MYO3B, MYO9B,
NABP1, NALF1, NCKAP1, NCOA3, NDUFS1, NEDD4L, NEMF, NF1, NFAT5, NFATC3, NFKB1, NFYC, NIPBL, NOSTRIN, NPEPPS, NPL, NPLOC4, NPTN, NR2C2, NSD2, NSUN6, NTRK1, NUP54, OGA, OLA1,
OPHN1, OSBPL6, P2RX1, PACS1, PAN3, PAPPA, PCYOX1, PDE3B, PDE8A, PDLIM5, PDLIM7, PDSS2, PDZD8, PELI1, PHACTR1, PHACTR4, PHF21A, PHIP, PHLPP1, PI4KA, PIGU, PIK3CA, PIK3CB, PKM, PLD3,
PLEC, PLEKHA2, PLEKHA5, PMEPA1, POTEF, PPARGC1B, PPP1R12B, PPP1R16B, PPP1R9B, PPP2R5C, PPP2R5E, PRKAA1, PRKRIP1, PRP4K, PSMA1, PSMD4, PTBP3, PTGES2, PTK2B, PTPN12, PTPN7, PUM1, QPRT, QTMAN, RAB10,
RAB1A, RAB28, RAB2A, RAB31, RAB3GAP1, RAB5A, RAB7A, RAB8B, RABGAP1L, RAD18, RAP1B, RARS2, RASA2, RB1, RBM33, RBM39, RBM4B, RBMX, RCOR1, RDH10, REEP5, RELN, RERE, RFX3, RFX7,
RINT1, RLF, RNF168, RNF24, ROBO2, RPS12, RPS18, RPS6KA3, RPS6KC1, RRP36, RSRP1, SAMD4A, SCAF8, SDCCAG8, SEC24D, SENP1, SERPINB9, SFXN5, SH2B3, SH3BGRL3, SH3BP5, SIK2, SIK3, SIPA1L1, SKA2,
SLC10A7, SLC20A1, SLC25A12, SLC25A16, SLC2A3, SLC30A7, SLC38A2, SLC39A11, SLC44A5, SLC66A1, SLC6A6, SLCO2B1, SMG6, SMG7, SMIM44, SMOX, SMURF1, SMYD3, SNX1, SNX24, SNX9, SOS2, SP3, SP6, SPPL2A,
SQLE, SRSF4, SSH2, ST3GAL2, ST6GAL1, STAM, STAT3, STAU2, STIM2, STK40, STRBP, STRIP2, STX5, STXBP5, STYXL1, SUPT3H, SWI5, SYNGAP1, TAB2, TACC1, TAX1BP1, TBC1D22A, TCF12, TENM1, TENT2,
TET2, TFDP2, THBS1, THOC1, THOC2, TIMP1, TLN1, TM9SF2, TMCC1, TMEM135, TMEM41B, TMSB10, TNFAIP8, TNFRSF1B, TNIK, TOM1L2, TOPBP1, TRAP1, TRAPPC10, TRAPPC9, TRIM24, TRIM33, TRIM37, TRIP4, TRPS1,
TSG101, TTC28, UBA3, UBA6, UBE2R2, UBR1, UBR2, UBR3, UGGT1, UNC13D, UPF2, USP33, USP8, USP9X, VAPA, VCP, VEPH1, VEZT, VGF, VIM, VPS13B, VPS45, VPS8, VRK2, VWA8,
WAC, WASF2, WDR45, WT1, XPO1, XPO7, XXYLT1, YES1, YME1L1, YTHDF3, ZBTB35, ZBTB38, ZEB2, ZFAND3, ZFAND6, ZFPM1, ZFR, ZMYND8, ZNF207, ZNF280D, ZNF445, ZNF609, ZNF714, ZNF785, ZNF846

Down-regulated or lower (499):
PKP4, RHAG, AFG2A, SHPRH, ARHGAP11B, CUL1, OSBPL9, PITX1, RPL35A, ATXN2L, MAP4K3, ADAR, RPF2, PCSK6, H2AC6, MAP1B, SMAP2, ERI1, TNPO2, CAB39, PUM2, SOS1, MVD, SLC1A5, TBL1XR1,
DDX56, ZNF397, TOP3A, NCAM2, FKBP5, PNPT1, SLC25A13, ARL5A, ANKRD11, RAPGEF1, CDC45, WIPI2, CRKL, JMJD1C, GSPT1, SLC7A1, AARS1, DNMT3B, TXNIP, UBAC1, GCLM, NIBAN1, NAA15, ZRANB3, TEAD1,
AGPAT3, EEF2, SERBP1, COPA, LYPLA1, PUS7, ABCC4, IARS1, TPX2, EPB41, DSG2, ADD3, ACSM3, EIF3M, IGF2BP3, SGMS1, BPTF, AGAP1, MMS22L, RPL30, HBG1, RPLP0, AMBRA1, NOC2L, USP34,
KIDINS220, MTCL1, URB1, COMMD10, ATF5, ATAD3A, RFWD3, EIF5B, SCN9A, NEBL, TMEM273, ZNRF3, SRRM2, MED13L, COASY, EIF2AK4, PSMD5, AK4, PTP4A2, GIGYF2, AKAP11, IGF2BP2, MGAT5, PHB2, RPL7L1,
AIG1, ABL1, TSEN2, N4BP2L2, UBR4, ATXN2, GNPDA1, PTPRB, PARK7, JUP, BRI3BP, CENPF, ENO1, NETO2, NOL10, PRPF40A, KTN1, PSMD2, DNAJC3, CHD4, LBR, HMGA1, MTHFD1L, HOOK2, TFR2,
PPP1R8, PARN, TNPO3, CCNF, SACK1A, SUSD6, RPL5, TULP4, SMCHD1, PFKFB3, CNKSR3, NUP107, TRIM28, PANK3, RNF217, CCDC66, TICRR, PKIB, PRKCSH, PDCD11, ANTXR2, SET, XPOT, CREB5, EXOC4,
DARS1, NUP133, PCDH9, STT3A, UBA52, UBE2G2, DNAJC11, CCT3, MKI67, TMEM116, UBE3C, ELF2, BRCA2, DNMT1, PIP4K2A, ATP2A2, DHX57, DHCR7, AAK1, MAP2K1, PIBF1, EIF3B, CSPP1, SERINC5, BTBD9,
VWDE, BBX, EIF3E, PPIP5K2, CHML, XRCC2, JAK2, TCF7L2, STRN3, HBZ, TXNRD1, SMARCC1, TCEA1, KIAA0586, TET1, CLIP1, MINDY2, RIPOR3, FAM13A, SMARCA4, CPEB1, ODF2, ZNF106, KPNB1, CEP85L,
ADIPOR2, RYBP, NRDC, C1QBP, MACROD1, PRKD3, DHX37, FOXK1, HSPA5, HBE1, FBXO42, ELP2, ZNF292, SOCS2, CKAP5, SSBP2, ZCCHC7, SELENOF, APLP2, VTI1A, RPL4, EDARADD, TMOD1, FBXL20, SPTA1,
ECPAS, PPIB, CTBP2, NR6A1, SRMS, GBE1, PICALM, EZH1, GART, GRB10, BACH2, PDE4DIP, UBE2K, CLSTN1, FUS, PUM3, SETD2, OSBPL3, CDKAL1, MAP4, POLA1, PCM1, KLHDC10, COX8A, LMBR1,
SLC6A8, KIF13A, PAICS, BZW2, MOB3B, SEMA3A, ALDH1A2, BCAT1, CALR, LONP1, CLCN7, KCNQ5, BSG, CELF2, WARS1, REPS1, HSP90AB1, LARP1, MBNL1, ATAD5, DNAJC6, ESRRB, DCHS2, COG5, EIF2AK2,
UTP20, SCARB1, RAB27A, NBAS, SRRM1, RAB11FIP1, FGF13, FAF1, TPM3, WSB1, PLOD1, ABCF1, TTC3, ARHGAP6, MLXIP, EGLN1, RNF213, PHKB, PACSIN2, RPL7A, NMU, RBBP4, FHIT, TRRAP, EHBP1,
ASPM, BUB1B, HSPB1, ANKRD27, SPECC1, SUSD1, RPL28, PITRM1, HBA1, EEF1D, THADA, SCD, GOLGA2, ILF3, LMNB1, TNRC6B, TUT4, CRADD, ARGLU1, FNDC3B, MSH2, CNOT10, RPL14, MAGI3, HEATR1,
ADD2, GAPDH, RAN, PRRC2C, VDAC1, HECTD1, NDUFS5, SLTM, NSMAF, KMT2C, SPTB, TET3, HBG2, GABRG3, LUC7L, FAM178B, FBXL13, CEP192, PDIA5, CDC25C, H3-3B, SLC7A5, MAP4K4, FTH1, TFRC,
KIF2A, ARID1A, EWSR1, SLC19A1, ACTN4, USP6NL, ARL15, KAZN, BLTP3A, HUWE1, CABIN1, LARS1, TAF3, NR2F2, PLCD1, RAB40C, GAB2, IMMP2L, PIP5K1C, ANK1, UBXN7, MYCBP2, BAZ1B, CEP83, EIF4G1,
SMC4, MEIS2, TBCE, ADAMTS14, CHST11, CEP350, AK1, MYO18B, THAP4, MLEC, HP1BP3, SORT1, USP15, SORCS1, SBNO1, MDN1, CFDP1, LEPROT, LARP1B, PA2G4, RPS21, FYCO1, NAP1L1, RPS11, CENPE,
NLK, RAI14, AGPAT5, PHGDH, ENPP3, DENND5A, RPL37, CDYL, ZNF146, FLNC, MARCHF3, CEP85, HNRNPUL1, TGFBR3, HOOK3, TRIM44, IPO5, LIN9, PDXK, EIF4B, EIF2B3, SSBP3, DNAJC2, CCND3, IPO7,
KIF2C, PSPC1, HSP90AA1, ANAPC5, MANBA, PPA1, DAZAP1, TSC22D2, G3BP1, ANP32B, BRD4, BTAF1, MYB, GNAQ, ETFA, ITFG2, HIPK2, CCSAP, MBOAT2, TMBIM6, SEPTIN9, TOMM20, CPED1, GFPT1, RAD51B,
RPS3, SCAP, MTR, HSP90B1, BAZ1A, CSNK1G2, USP14, LSG1, GPHN, RPL13A, NDC1, RTN4, THRB, LYN, ANKRD17, LRPPRC, PRC1, LAPTM4B, UBE3D, TRIM27, UBA2, NUP214, HSPD1, FDPS, SLC25A21,
SESN2, BRCA1, CPEB4, EXT1, FTL, SND1, RB1CC1, HNRNPU, IPO9, RABL6, SLC25A37, PTH2R, TMEM209, PABPC1, NPM1, PPM1F, BNIP3L, SLC7A11, CTSC, ITGA5, ZC3HAV1, IQGAP1, CUX1, KMT2A

Gene set: K562 CERDULATINIB 10UM 24H
